Set: ETC-206_HepG2/C3A
Species: Homo sapiens
Database: Harmonizome dataset Tahoe Therapeutics Tahoe 100M Perturbation Atlas
Description: ETC-206 perturbation in HepG2/C3A cell line (Tahoe Therapeutics)
Set type: drug perturbation
Association: gene-drug perturbation associations by differential expression of gene following drug perturbation
Measurement: gene expression by RNA-seq

Increased expression (100):
AKAP12, ENO1, IGFBP1, HSP90AB1, DSPP, TF, ERRFI1, TIMP1, APLP2, RPL3, BNIP3, PDLIM5, HSP90AA1, NPM1, AHSG, POTEF, HIVEP2, CPE, EEF2, FAM107B, ASPH, SAMD4A, RPS12, ACTG1, MYH9,
EIF4B, DNAJC5, FAT1, MYL6, PLIN2, SVIL, FRMD5, PCBP2, SPTBN1, CRIM1, RPL4, ITPR3, VEGFA, HSPD1, RPL37A, ITGA6, NFE2L1, AHNAK, C3, DST, SORBS1, MACF1, PAWR, KYNU, HSPA8,
PPP1R15A, EIF4A1, HNRNPA1, LDHA, GRB10, TNS1, RPS3, RPS7, INTS6, TPM3, JAG1, SMAD3, EEF1A1, TCIM, UBR4, ANKRD1, GAREM1, SFPQ, NSUN6, HNRNPU, SET, MCL1, HNRNPR, DIAPH1, RPS17,
CTNNB1, CTSB, RAB3B, OPTN, RAD51B, HSPA1A, FMNL2, EIF3A, ADAR, PKM, YWHAG, BRD2, MYO5B, FLNA, SRRM2, RPL27, CCN2, PSMD2, EIF5, EZR, HOMER1, ASAP2, EIF2AK2, EIF5AL1, ABTB2

Decreased expression (100):
APOB, SERPINE1, FN1, FNDC3B, ELL2, SLC38A2, APOA2, ACSL4, IGF2, GAPDH, RPS6, TPT1, SCD, A2M, HSPA5, TMEM123, RPS24, VPS54, TM4SF1, EML4, JMJD1C, GPAM, RBM39, SLC6A14, EPAS1,
ZMYND8, H1-0, TRIM26, GPC6, LRMDA, TFPI, RPL35A, NKD1, STAU1, HSP90B1, EGR1, DENND4A, VCL, RPL34, UBE2D2, ERO1A, KDM3A, HMGA1, GPC3, RAB1A, ZFAND3, PTTG1IP, NCOA7, GNAS, SEC31A,
SOD2, CAMTA1, MALT1, RRBP1, MAN1A1, WDR45B, ARFGEF2, NPAS2, OSMR, LRRTM4, SNTB1, RPS6KA3, IER3, MDM2, FBF1, TM9SF3, RPL11, RPS5, PTPN12, ROBO1, MAP3K2, BMPR2, GLG1, HIF1A, PDIA3,
PTBP3, TLK1, FTL, CNOT2, AFF4, MAML2, KDM7A, RBM25, MRTFA, YME1L1, STK17A, RPS23, HDLBP, GOLGA4, PTK2, TGFBI, ANKRD10, RPLP0, RPS21, SLC38A1, TNFAIP3, RPLP1, SOS1, PATJ, ARHGAP12
